SEPHS2
Homo sapiens, Harmonizome dataset CM4AI KOLF21J CRISPRi Gene Perturbation Atlas

selenophosphate synthetase 2. This gene encodes an enzyme that synthesizes selenophosphate from selenide and ATP. Selenophosphate is the selenium donor used to synthesize selenocysteine, which is co-translationally incorporated into selenoproteins at in-frame UGA codons. Genes encoding selenocysteine contain a stem-loop secondary structure in their 3' UTR called a selenocysteine insertion sequence (SECIS) element. The protein encoded by this gene contains a selenocysteine residue in its predicted active site. There is a pseudogene for this gene on chromosome 5. [provided by RefSeq, Aug 2013] (NCBI Entrez Gene Database, 22928)

Set type: gene perturbation
Association: gene-gene perturbation associations by differential expression of gene A following perturbation of gene B
Measurement: gene expression by RNA-seq

Increased expression (243):
LRRC46, ZNF324B, HES7, CD164L2, DLX3, AMDHD1, TGM2, TMEM86A, MPPED1, SH2D4B, C1QTNF1, GOLGA6A, OAS3, UCP3, TNFSF15, CLDN5, CD28, OR14A2, MSMP, GPRC6A, CCDC38, CTXND1, NSG2, C2orf78, PDIA2,
UGT1A8, FOXA1, FETUB, KLLN, HMX1, SGPP2, TRIM17, MYBPHL, MS4A4E, GPR55, SLC26A4, SERPINA12, ANKRD22, SPINK4, PRICKLE4, XCL1, SLC39A12, CAPS, CD69, DLX4, MOGAT3, CRYAA, OC90, COPZ2, GNAT3,
BSX, ADAMTSL2, SERF1A, TRIM74, LRRC63, GPR20, OPRL1, UNC45B, SSX3, OLFM4, CRX, LRTM3, PNLIPRP3, SRGN, SPRR2A, FIMP1, CEACAM8, TMPRSS3, SAG, GC, MYL10, ZNF441, SELE, GNGT2, CATSPERH,
SPMIP9, REELD1, NHERF4, SPMIP3, LOC124903372, H3C13, H2BC12L, DNAAF6, PPDPFL, TSPAN8, CCDC42, NXPE1, SNX20, WDR38, PTPRQ, DTHD1, SH3TC2, PCDHA7, LBHD1, NRN1, NTRK1, TNFRSF14, AMBP, ROPN1, ZAR1L,
CAPN8, PLB1, GJD2, ZAN, MYH13, OR2AT4, TMEM235, OR8D4, LILRA4, PIH1D2, CYP26B1, HSPB2, FZD1, ANKRD33, SUN3, ACKR1, DDX4, SCN3A, HRCT1, ROM1, POTEI, SELL, FBXO47, APOL6, RNASE10,
LRRC36, CERKL, HSPA1L, CLDN34, SOWAHA, WFDC9, KCNK9, CALHM2, SLC6A17, F2RL2, MUC13, UBQLNL, A3GALT2, APOH, OR6C74, ASTL, GGN, TMPPE, APOA5, CTSF, CD27, BTBD19, DEFB135, CLEC18A, ZNF804A,
SFTA2, GAD1, SMPD3, LOC105378220, GOLGA8M, GCNT3, ERICH6B, TEX35, ST18, DLX1, NT5C1B, CLCNKA, LRRC15, GPR68, PRPH, GPR62, MMP12, C4BPA, POMC, NOL3, ACTRT3, LRRC69, SPIN1, SLC35E1, PRIMA1,
METTL4, ICAM4, C1QTNF2, FAM24B, SOD3, GBX1, KRT222, CDHR4, SULT1C4, MAFF, PROB1, DCAF12L2, OR2A5, RPH3A, PEG10, CYP3A43, CHRNB4, MPIG6B, LITAF, ATAD3A, CPQ, RALGDS, GPR83, AOC3, TMEM132E,
PPP1R15A, ARL5A, STK36, ANKRD13D, CASP10, RPGRIP1L, OPHN1, RGPD2, CREBBP, GREM2, LSAMP, DNAH10, LRRK2, FAM117A, MPP7, HSD17B14, RPL13A, RIOK1, STIL, ISOC2, PLXNC1, MANSC1, AHRR, LMBRD1, ALG2,
GABARAPL1, CDKL5, LPGAT1, COQ9, KLHL12, DDX39A, ZMAT2, ZNF134, NGLY1, ZNF862, BEND6, CEP120, FOXK1, FIRRM, KIAA1217, PPA2, HMCN2, TUFT1

Decreased expression (115):
TRHR, QRFPR, ORM2, H2BC12, FAM216B, TMEM171, GJB5, SLC23A1, PTGER4, C1orf146, SPON2, DPPA3, SIX6, LCN10, VDR, TMEM151A, CFAP97D2, YIPF7, CMKLR1, NPIPB7, IL1R1, MC1R, PDE1B, CKM, IRF7,
CD96, EVPL, ADRA2A, SP100, RTBDN, SLC51B, C17orf113, SLC45A1, CFP, TM9SF3, KIAA0232, MYO5A, C5, SLC22A6, CLVS2, IGFBP6, GEMIN6, FAM149A, NRG2, ACAD9, UBE2H, CEACAM19, STAM, RXFP1, H2AC4,
HTR7, JMJD7, LTV1, DDX19B, ERI1, SEPHS2, PLA2G10, CSE1L, LRRIQ1, MVB12B, GPR87, PPP1R9B, ZNF723, ADAMTS8, EBF1, H3C1, FAM78A, TADA2B, PWWP2A, AMIGO2, ATL1, AURKAIP1, KANK3, KLHL14, ZFP36,
CLIP2, SMC1B, PTGDR, GPX2, NINJ1, GPNMB, PCDHB3, PRKRIP1, SYN1, MASP2, CHAF1B, SPN, SMPD4, ZNF552, POGZ, MSS51, CSGALNACT1, NBEAL2, KHDRBS1, CCDC57, BZW2, SMG9, TIMM22, NUCB1, COMMD8,
ECI1, S1PR3, PANK2, TMED10, DOP1B, TM6SF2, ZNF469, ZNF33B, XPR1, CLDN18, AP1AR, DPF1, GPAT4, STAU2, SEMA6C
